Organism: Homo sapiens
Source: Enrichr library LINCS L1000 Chem Pert
Set type: genes differentially expressed after treatment with a drug or compound
Resource: https://clue.io/

Up-regulated or higher (61):
- ASGR2 (asialoglycoprotein receptor 2)
- PTMA (prothymosin alpha)
- NRXN2 (neurexin 2)
- IL6ST (interleukin 6 cytokine family signal transducer)
- PNOC (prepronociceptin)
- CD40 (CD40 molecule)
- KDM4A (lysine demethylase 4A)
- APOC4 (apolipoprotein C4)
- ICMT (isoprenylcysteine carboxyl methyltransferase)
- BRCA2 (BRCA2 DNA repair associated)
- APBB2 (amyloid beta precursor protein binding family B member 2)
- CCL4 (C-C motif chemokine ligand 4)
- HSPH1 (heat shock protein family H (Hsp110) member 1)
- CDYL (chromodomain Y like)
- CNMD (chondromodulin)
- PPP1R9A (protein phosphatase 1 regulatory subunit 9A)
- CCND2 (cyclin D2)
- CNOT3 (CCR4-NOT transcription complex subunit 3)
- NR0B1 (nuclear receptor subfamily 0 group B member 1)
- PRPF18 (pre-mRNA processing factor 18)
- E4F1 (E4F transcription factor 1)
- DICER1 (dicer 1, ribonuclease III)
- SHTN1 (shootin 1)
- ASH1L (ASH1 like histone lysine methyltransferase)
- LAMP2 (lysosome associated membrane protein 2)
- DCAF11 (DDB1 and CUL4 associated factor 11)
- NR0B2 (nuclear receptor subfamily 0 group B member 2)
- NR2E3 (nuclear receptor subfamily 2 group E member 3)
- NR4A3 (nuclear receptor subfamily 4 group A member 3)
- APOA1 (apolipoprotein A1)
- ASAP3 (ArfGAP with SH3 domain, ankyrin repeat and PH domain 3)
- LOC145678
- MLN (motilin)
- PVR (PVR cell adhesion molecule)
- IL22RA1 (interleukin 22 receptor subunit alpha 1)
- LPCAT4 (lysophosphatidylcholine acyltransferase 4)
- COPE (coat protein complex I subunit epsilon)
- APRT (adenine phosphoribosyltransferase)
- TRIB1 (tribbles pseudokinase 1)
- NPY6RP (neuropeptide Y receptor Y6, pseudogene)
- ATP2B2 (ATPase plasma membrane Ca2+ transporting 2)
- L1CAM (L1 cell adhesion molecule)
- NRSN2 (neurensin 2)
- PRDM4 (PR/SET domain 4)
- MAP4K5 (mitogen-activated protein kinase kinase kinase kinase 5)
- GHR (growth hormone receptor)
- NRTN (neurturin)
- CDK10 (cyclin dependent kinase 10)
- CNOT8 (CCR4-NOT transcription complex subunit 8)
- PMM2 (phosphomannomutase 2)
- DAPK2 (death associated protein kinase 2)
- ADCK2 (aarF domain containing kinase 2)
- IFI44L (interferon induced protein 44 like)
- KCNJ12 (potassium inwardly rectifying channel subfamily J member 12)
- TAS2R4 (taste 2 receptor member 4)
- CD44 (CD44 molecule (IN blood group))
- NOX1 (NADPH oxidase 1)
- PLPBP (pyridoxal phosphate binding protein)
- PTPRC (protein tyrosine phosphatase receptor type C)
- ANKRD26 (ankyrin repeat domain 26)
- NR4A2 (nuclear receptor subfamily 4 group A member 2)

Down-regulated or lower (117):
ACTB, CTRL, NPC1, ACTG1, EIF3M, ATP5MJ, BAHCC1, JADE2, STAT5B, HIRA, RALA, FKBP4, ANKRD10, RAC2, CUL9, FCAR, GPATCH3, ADK, ARHGAP32, COL5A1, SKIC2, RPN1, FAM153A, CTTN, KAT6A,
BIN3-IT1, ITGB5, ATP6V1C1, PLSCR3, NALF1, COL19A1, FCER2, CTSE, CACNB1, ADAM22, SPAG7, FFAR2, ZNF586, CAPNS1, DENND1C, CDC25B, APPBP2, LAGE3, SORBS3, GGCX, HADH, CALU, EVL, COL9A2, AHSP,
ADM, DDX4, CRHR1, MAPKAPK2, CCDC33, KLHL21, CRHR2, IL4R, HK2, EPM2A, HROB, EGFR, CYLD, ASIC2, ANGPTL2, ALPG, SMNDC1, BHLHE41, EZR, DNM1, PHKG2, IQGAP1, ARHGEF40, CNTNAP2, ADSL,
HDGFL3, DEFB1, BTN3A3, MAP2K5, FCER1G, NUSAP1, CD63, TMCO1, GAA, DAXX, RECK, TSR3, EML3, PPAT, CLASRP, FFAR3, RBKS, BATF, FAM149B1, CSTF2T, CELF2, FUT3, KLF9, DTNA, AMDHD2,
FDFT1, DSP, GARRE1, AKR1A1, CAPRIN1, CA14, PRDM1, AURKA, NPRL2, ARMC8, ESR1, PPIL2, FOXF1, ASB1, COPS8, ABCC6, HAVCR1

Gene set: CPC018 HT29 6H-aristolochic acid-10.0
